Organism: Homo sapiens
Source: Enrichr library LINCS L1000 Chem Pert
Set type: genes differentially expressed after treatment with a drug or compound
Resource: https://clue.io/

Up-regulated or higher (61):
ADAM9, ADD3, ADH1B, ASPN, BANK1, BEX4, CADM1, CALD1, CDC42BPA, CDH3, CHI3L2, CHRDL1, CTSB, CTSL, DMTF1, DNAJC12, EIF1AY, EIF5A, EMP1, ENO2, FIS1, FOLR1, GPNMB, GUCY1B1, H1-2,
H2BC5, HERC5, HLA-DQA1, HLA-DQB1, IFI6, ISG15, KCNS3, KDM5D, MEF2C, MFAP5, MMP9, NPR3, PCBP2, PLAAT4, PNMA2, POLR2E, PRKAR2B, RETREG1, RSAD2, SCN3A, SCPEP1, SEL1L3, SLC26A2, SPARC, SQOR,
STC1, TAGLN, TCF4, TGFA, TKTL1, TNNT1, TOX, TSPAN3, TSPAN7, TTC3, XAF1

Down-regulated or lower (55):
AKR1C3, ATAD2, ATP1B1, BASP1, BID, CCNA2, CCR7, CCT5, CDC20, CDC25B, CEACAM5, CEACAM6, COL4A1, DNAJB1, EEF1D, FA2H, FEZ2, GPX2, H2AX, HBB, HMGCS1, HOXA10, HSPA8, IDI1, IGFBP4,
IL1R2, IST1, IVNS1ABP, JMJD6, LASP1, LMNB1, LTF, MARCKS, MCM3, MRPS30, MYC, NID1, NUP62, PCNA, PPARG, PUF60, RNMT, RNPS1, S100P, SLC16A3, SOX9, TFF1, TGFBR2, TIMM9, TLE1,
TMEM97, TRAPPC3, USP3, XBP1, XIST

Set: LJP008 HT29 24H-mitoxantrone-10
